# CPC003 PC3 6H-cgk 733-10.0

Organism: Homo sapiens
Source: Enrichr library LINCS L1000 Chem Pert
Set type: genes differentially expressed after treatment with a drug or compound
Resource: https://clue.io/

Up-regulated or higher (50):
C5 CBLL1 CDH3 CFH CYP2W1 SYK ADH5 AK2 CD40 CCL25 ADAM10 PTK2B PHKB CGGBP1 ATP1A1 DCAF10 MNAT1 JUN SNCA GOLGA2 COL8A2 HEMK1 CDHR1 ASRGL1 CRYGC
DNAH9 PTPRF C11ORF48 SMC1A EMC7 CENPS NOS3 UBE2C CRYGB CLN5 MAIP1 HSD17B11 GRID2 HNF4A AP2S1 CAT UBQLN2 PDIA5 DUT C2CD5 DPM2 KAT8 ERLIN1 ADCY2 APOE

Down-regulated or lower (30):
- PIGF (phosphatidylinositol glycan anchor biosynthesis class F)
- COPB2 (coat protein complex I subunit beta 2)
- NUS1P3 (NUS1 pseudogene 3)
- LMX1B (LIM homeobox transcription factor 1 beta)
- INO80B (INO80 complex subunit B)
- MAPKAPK2 (MAPK activated protein kinase 2)
- CTSL (cathepsin L)
- BTBD3 (BTB domain containing 3)
- YRDC (yrdC N6-threonylcarbamoyltransferase domain containing)
- ZNF821 (zinc finger protein 821)
- ZNF10 (zinc finger protein 10)
- HMOX1 (heme oxygenase 1)
- DCAF6 (DDB1 and CUL4 associated factor 6)
- ITGB4 (integrin subunit beta 4)
- PTPRC (protein tyrosine phosphatase receptor type C)
- ECEL1 (endothelin converting enzyme like 1)
- CORO1A (coronin 1A)
- RABEPK (Rab9 effector protein with kelch motifs)
- XK (X-linked Kx blood group antigen, Kell and VPS13A binding protein)
- CD7 (CD7 molecule)
- CDK7 (cyclin dependent kinase 7)
- MYCBP2 (MYC binding protein 2)
- PVR (PVR cell adhesion molecule)
- ID4 (inhibitor of DNA binding 4)
- KIAA0509
- ARSD (arylsulfatase D)
- RECK (reversion inducing cysteine rich protein with kazal motifs)
- CCDC81 (coiled-coil domain containing 81)
- PVALB (parvalbumin)
- NR2E3 (nuclear receptor subfamily 2 group E member 3)
